GSE207582_2_v_3_testosterone_mouse
Mus musculus (genes given as human orthologs), Harmonizome dataset RummaGEO Drug Perturbation Signatures

wt orx + prostate wild type testosterone vs noc orx + prostate arnoc/ testosterone (RummaGEO, )

Study: GSE207582
Link: https://rummageo.com/term-search?q=GSE207582
Set type: drug perturbation
Association: gene-drug perturbation associations by differential expression of gene following drug perturbation
Measurement: gene expression by RNA-seq

Increased expression (34):
- ADGRG6 (adhesion G protein-coupled receptor G6)
- ASS1 (argininosuccinate synthase 1)
- ATP1B1 (ATPase Na+/K+ transporting subunit beta 1)
- B4GALNT2 (beta-1,4-N-acetyl-galactosaminyltransferase 2 (SID blood group))
- CACNA1I (calcium voltage-gated channel subunit alpha1 I)
- CSDC2 (cold shock domain containing C2)
- DNASE1L2 (deoxyribonuclease 1 like 2)
- DPF1 (double PHD fingers 1)
- EVA1C (eva-1 homolog C)
- GAA (alpha glucosidase)
- GOLM2 (golgi membrane protein 2)
- H2AZ2 (H2A.Z variant histone 2)
- HMGN3 (high mobility group nucleosomal binding domain 3)
- KCNH2 (potassium voltage-gated channel subfamily H member 2)
- KCNN4 (potassium calcium-activated channel subfamily N member 4)
- KCNQ1 (potassium voltage-gated channel subfamily Q member 1)
- LDLRAD4 (low density lipoprotein receptor class A domain containing 4)
- LRATD2 (LRAT domain containing 2)
- MAN2A1 (mannosidase alpha class 2A member 1)
- MXRA8 (matrix remodeling associated 8)
- OLFML3 (olfactomedin like 3)
- PITPNM2 (phosphatidylinositol transfer protein membrane associated 2)
- PLEKHS1 (pleckstrin homology domain containing S1)
- POU6F1 (POU class 6 homeobox 1)
- RALY (RALY heterogeneous nuclear ribonucleoprotein)
- RAVER2 (ribonucleoprotein, PTB binding 2)
- RCN1 (reticulocalbin 1)
- RFTN2 (raftlin family member 2)
- ROR2 (ROR family WNT receptor 2)
- S100A10 (S100 calcium binding protein A10)
- SLC40A1 (solute carrier family 40 member 1)
- SPC25 (SPC25 component of NDC80 kinetochore complex)
- SPTB (spectrin beta, erythrocytic)
- TMEM238L (transmembrane protein 238 like)

Decreased expression (30):
- ANGPT2 (angiopoietin 2)
- ANKRD22 (ankyrin repeat domain 22)
- CALN1 (calneuron 1)
- CGN (cingulin)
- COL6A3 (collagen type VI alpha 3 chain)
- DACH1 (dachshund family transcription factor 1)
- DEPDC5 (DEP domain containing 5, GATOR1 subcomplex subunit)
- ESYT3 (extended synaptotagmin 3)
- FMO3 (flavin containing dimethylaniline monoxygenase 3)
- GGTA1 (glycoprotein alpha-galactosyltransferase 1 (inactive))
- GRIK2 (glutamate ionotropic receptor kainate type subunit 2)
- HOXA13 (homeobox A13)
- KEL (Kell metallo-endopeptidase (Kell blood group))
- NEK10 (NIMA related kinase 10)
- NXPE2 (neurexophilin and PC-esterase domain family member 2)
- NXPE4 (neurexophilin and PC-esterase domain family member 4)
- P2RX6 (purinergic receptor P2X 6)
- PDE3A (phosphodiesterase 3A)
- PIEZO2 (piezo type mechanosensitive ion channel component 2)
- PLXNA3 (plexin A3)
- PRR14L (proline rich 14 like)
- RASSF6 (Ras association domain family member 6)
- SERPINB11 (serpin family B member 11)
- SGPP1 (sphingosine-1-phosphate phosphatase 1)
- SLC39A8 (solute carrier family 39 member 8)
- ST3GAL5 (ST3 beta-galactoside alpha-2,3-sialyltransferase 5)
- TLR5 (toll like receptor 5)
- TMEM45A (transmembrane protein 45A)
- TRIM36 (tripartite motif containing 36)
- WSCD1 (WSC domain sialate O sulfotransferase 1)
